Gene set: Epicatechin
Species: Homo sapiens
Database: Enrichr library LINCS L1000 Chem Pert Consensus Sigs
Set type: genes differentially expressed after treatment with a drug or compound
Resource: https://maayanlab.cloud/sigcom-lincs/#/Download

Up-regulated or higher (245):
SNRNP25, TDO2, COL4A5, TM4SF1, EFR3A, MCM6, ODAM, CTSZ, SFTPB, SFTPD, CHI3L1, NDRG4, CFI, CENPX, IMPA2, TGFBR3, GBP1, VPS72, FGB, HOXB7, USP7, PMM2, SPON1, SFTPA2, VAMP5,
ATP6V0E2, TEFM, CTPS1, HMG20B, SMAD1, SSX1, CASC3, CDCA3, MAGEA1, AMPH, ITGAV, PCLAF, PTPN4, AKR1C3, NDFIP1, CLCA2, SLCO4A1, TENM1, KIF20A, TRIM37, NEFH, CCNE1, RHOB, IL1RAP, TNFSF4,
KLHDC3, MXRA5, DUSP14, NPTX2, PLAC8, RTN2, NRXN3, HOPX, POLE2, ANGPT1, NUP62, TLE1, SOX11, IDH3A, CASP3, APBB2, FABP7, HPSE, AGT, MAGEA6, PSMD10, PAX6, GSTA4, PTRH2, DHRS9,
MRTFB, SRPX2, FCGR2A, PCNA, MEOX2, ABLIM1, TNFSF10, TCEA2, CIAO1, PRPSAP1, LGALS8, ARL5A, PLTP, POSTN, HPGD, SKP2, CXCL10, SMAD7, HSPA8, TXNDC9, HOXB6, SNRPB, GSPT2, CCL4, AKR1C1,
GBP2, KRT17, ZIC1, S100A9, SERPINF1, FGG, STX1A, PTP4A3, IFRD2, POU2AF1, NELL2, CDR2L, NUP205, HNMT, IL32, STUB1, COPS4, IL2RB, MS4A6A, GABRE, EMP1, VSNL1, F12, GRB2, GABBR1,
GPC3, NEDD9, PPIC, SELENOP, ADORA2B, FOCAD, PSMB3, PSD3, COL5A2, NOL11, PGAM1, PI3, TMEM126B, IMP3, MKNK1, UCKL1, MSL1, TNC, TYMS, ACSS3, MTCL1, FBXW7, TIMM17A, MCM10, CASP10,
SNX10, PRAME, IFI30, LMO3, IDO1, PRF1, GINS2, SEZ6L2, BIRC5, EXOC7, CNPY3, BTBD3, FNDC3B, CX3CR1, NAE1, ATP9A, GIMAP4, PRKCB, HOXB2, CYP26B1, SUB1, NLK, SLPI, CSK, MLLT11,
LRP8, RIMS3, STK26, PDHX, CIAO3, CCL2, TIA1, AKR1C2, SYNGR2, PPFIBP2, SACM1L, ICE1, DLX2, NIT1, NREP, MYO7A, COL7A1, NT5DC2, BEX1, CP, MACF1, CDC25A, TLR2, TMEM14A, AUTS2,
MAGEA3, NME4, S100A8, ALDH1A1, SLC1A3, MSRB1, COMMD3, GCNT3, ANOS1, MMP10, CXCL11, PCOLCE, MMP2, SCGB2A2, TIMM8B, CYREN, PAFAH1B1, SIX2, CLEC2B, AFP, ADGRL3, TENT4A, GRIA2, NRCAM, LEF1,
TPX2, AURKB, ELP1, MAGEA12, PLK1, PSMD3, LGR5, SULT1A1, TK1, NTS, SUV39H1, ADM, CYBC1, IFNAR1, ADA, EZH2, RBP4, ST6GAL1, BYSL, PFKP

Down-regulated or lower (244):
ACAT2, ACKR1, ACTA2, ACTG2, ADD3, ADH1B, ADIRF, AGTR1, AHNAK, AHSP, AKR7A3, AKT3, ALCAM, ALDH3B1, ALDH6A1, ALDOB, ANXA1, AOC1, AOX1, APOD, AQP1, AREG, ATP6V0B, AZIN1, BASP1,
BBX, BCCIP, BEX3, BIRC3, BPHL, BTG1, C7, CA2, CAB39, CASP2, CAST, CD44, CDC42EP3, CDH1, CDK17, CDKN1A, CEP57, CIRBP, CLDN7, CLIC4, COL14A1, COLEC11, CREB3L1, CRISP3, CRISPLD2,
CRP, CSGALNACT1, CSTA, CTBP2, CTSC, CXCL12, CYP1B1, CYP4B1, CYP51A1, DACH1, DDIT4, DDX3Y, DEFB1, DERL1, DES, DHCR24, DIAPH2, DNAJB4, DSE, E2F2, EEF1D, EHF, EIF1AY, EIF5A, ENPEP,
EPHX1, EREG, ESRP1, EZR, F3, FABP4, FAM149A, FBP1, FGFR3, FHL1, FHOD3, FNBP1, FOS, FOSB, FOXF1, FSTL1, FTH1, FZD6, G0S2, G3BP1, GATM, GGH, GNPTAB, GPM6B, GPR137B,
GREB1, GREM1, GULP1, HERPUD1, HMOX1, HOMER2, HSPA5, ID1, IFI27, IFI6, IGFBP4, IMPA1, IMPACT, ISG15, ITGB1BP1, JAM2, JCHAIN, KCTD3, KDM5D, KL, KLF5, KLF6, KRT5, LAMP1, LEPR,
LGALS3, LPXN, LSP1, LTBP1, MAOA, MATN2, MGLL, MICAL2, MKNK2, MLPH, MPO, MSMB, MSMO1, MT1E, MT1F, MT1G, MT1X, MXI1, MYH11, NANS, NFATC3, NFIB, NPIPB3, NR4A2, NT5E,
NUTF2, OGN, OLFM4, PABPC3, PALLD, PCK2, PDCD4, PDE10A, PDE2A, PDE9A, PDIA3, PDK4, PDZD8, PDZK1, PHLDA1, PLA1A, PLAT, PLAU, PLEKHA5, PLGRKT, PLPP1, PPP1R16B, PPP1R3C, PPP3CA, PRG2,
PTER, PTGDS, PTP4A1, QDPR, R3HDM2, RAB11FIP1, RAP2A, RASA4, RASSF2, RGS1, RIDA, RIPK2, RNASE6, RPS4Y1, RPS6KA2, RRAGD, RRAS2, S100P, SARAF, SAT1, SCD, SCNN1A, SCUBE2, SDC1, SERINC5,
SERPINE2, SFRP1, SGCE, SH3YL1, SIK1, SLC17A3, SLC39A8, SLC4A1, SLC4A4, SLC75A1, SMURF2, SNAI2, SOCS2, SPINK1, SPINT1, SRPX, SSR3, STC1, STK10, STOM, STT3A, STXBP2, SUCLG2, TAF12, TCF21,
TESC, TFPI2, THBS1, TM9SF2, TM9SF3, TNS1, TRIM8, TSPAN31, TXNIP, UPK1A, UQCRB, USP9Y, VAT1, WWP1, XPNPEP1, XPO7, ZBTB10, ZBTB18, ZFAND1
